Gene set: DIP2A
Species: Homo sapiens
Database: Harmonizome dataset CM4AI KOLF21J CRISPRi Gene Perturbation Atlas
Description: DIP2 disco-interacting protein 2 homolog A (Drosophila). The protein encoded by this gene may be involved in axon patterning in the central nervous system. This gene is not highly expressed. Several transcript variants encoding different isoforms have been found for this gene. [provided by RefSeq, Mar 2009] (NCBI Entrez Gene Database, 23181)
Set type: gene perturbation
Association: gene-gene perturbation associations by differential expression of gene A following perturbation of gene B
Measurement: gene expression by RNA-seq

Increased expression (230):
TM4SF19, AMDHD1, ELAVL4, CLCNKB, RBP4, GPR12, KRTAP13-4, PAX3, PDE7B, KCNS1, QNG1, AOC1, CTAGE4, SHISA8, CHADL, PXDC1, CCDC9B, SMIM38, SPP2, TTLL2, MEIKIN, PMP2, AKAIN1, PLA2G2C, ACY3,
ERVFRD-1, ERVV-2, EFCC1, EQTN, CD79A, ULBP2, CLDN2, NDRG1, ZSWIM2, SYCP2, WNT11, PRR18, FOXD1, OASL, SLC26A4, PECAM1, HCRTR2, CXCL2, SERPINA11, GNAT3, TDRD6, PTGS2, TMEM89, GPR21, DIRAS3,
OR8A1, ANKRD22, TM4SF5, TBX15, GSTM5, SKOR1, OR2J3, SSTR4, PRDM13, LRTM3, SELE, KY, CD300LF, CCER2, STMN4, TMIGD1, FIMP1, RSPH4A, ABCC11, VSIR, MARCHF8, SPMAP2, EPCIP, SAXO4, NOTCH2NLB,
CIMIP3, LOC122526780, CFAP97D2, NFILZ, PLAAT2, IFIT1B, TRIM31, CASP14, RASAL3, INSRR, RTL9, SLAMF1, AWAT1, IL4, TACSTD2, SCRT2, XRN2, VCX3A, SAG, WNT16, GATA1, CDKL2, CCDC42, LTB, SOAT2,
LRRC72, ABHD15, NPIPB9, TEX35, PALMD, FNDC1, KCNA6, CSTA, TNR, MAP3K19, GML, CLEC4D, TBC1D26, C9orf50, USP17L7, NNMT, THEM5, RESP18, CD80, ITPKA, AQP1, GPBAR1, MAGEA9B, RANBP3L, ODF4,
SOSTDC1, IBSP, BCL2L15, RIN1, MEPE, CXorf58, TTC22, BTG4, OR4D2, SDS, IP6K3, PCDHGA3, CHI3L1, KISS1, SLCO2B1, SPEF1, OTOR, GSTA2, SYNGR4, GOLGA8J, XCR1, AICDA, KIF19, SLC38A11, CD180,
GHRH, FXYD2, NLRP3, NMUR1, TPRX1, PGPEP1L, ANKRD30B, CD3E, CCDC89, CYP4B1, OR56A5, BEX2, STK31, ZDHHC8, FYTTD1, CARHSP1, CLDN4, PFDN1, NFE2, CYP11A1, SPATA12, CDKN1A, GRAMD2B, PHF11, ICMT,
NANOS3, CFD, ORM2, PIAS3, VSTM2B, GSTM2, OOEP, NXT1, PJA1, EPM2AIP1, DPP8, CALCOCO1, SRA1, CHGA, RCOR1, FAF2, MEIS2, SH3GL1, INO80C, CDC42EP2, PLD5, API5, CTPS2, ANKRD26, FEM1C,
GSE1, GAS2, OLFML2A, PMM2, WDR17, KCNE1, MACIR, BEND6, IDO2, ACOX2, PCDHB14, SPDYE17, KCNH3, ZBED6, MCUB, XKRX, CD200R1, ARSI, HTRA3, PNLDC1, TMEM115, LRWD1, ERF, PPP1R8, NCK1,
TOR1B, GFPT2, TMEM150C, ARHGEF38, PARG

Decreased expression (102):
ZSCAN16, FBXO32, LRRC8E, PCDH9, FBLN7, ETNPPL, RSPH6A, FAM47E, RHOBTB1, ZNF462, UNC93B1, PCDHB15, PTGDR, OTOF, S100A1, OR4D9, TPPP, TNFSF9, RHOJ, C5orf46, NECTIN4, POPDC2, CACNA2D4, ASB9, HNF1B,
ISM2, SPATA31H1, RASL10A, AXDND1, LRIT3, PCDHB4, SLC15A5, SYCP3, C1QTNF2, GFAP, SFXN3, KCNMB1, INSYN2B, HSD11B1, LMOD3, CALR3, ANKRD55, JSRP1, RAD21L1, IGFBP7, P2RY13, LAMB4, FCER1G, EVI2A, ALAS2,
IGDCC4, UBL3, LZTFL1, NRCAM, AMBP, SLCO1B1, RAPGEF5, TRAPPC13, ARNT2, GUCY2D, ABCA12, CCNA1, NKRF, RHPN1, VARS2, B4GALT7, TMEM164, CNTN3, RAB40C, SOCS7, KLHDC8B, BLOC1S3, MAPK9, PTPRS, SSH3,
HYLS1, SLC2A9, MSH6, WDR31, COBLL1, ZNF784, PMVK, TRABD, AMOTL2, POMT2, TRAF3IP2, SMPDL3A, QTRT2, KCNK5, FHOD3, CHP1, CCND2, GFOD1, ERN2, PCP4L1, USP35, OSBPL2, CYREN, CLK3, SCN8A,
PYGM, SPOCK1
